BRD-K49055432_A66_MCF7_24_h_3.33_um
Homo sapiens, Harmonizome dataset LINCS L1000 CMAP Signatures of Differentially Expressed Genes for Small Molecules

Set type: small molecule perturbation
Association: gene-small molecule associations by differential expression of gene following small molecule perturbation
Measurement: gene expression by L1000 assay

Increased expression (70):
FLRT2 GSTM3 MYC MXI1 RFTN1 FOXO4 TNFSF10 DEPP1 GATM ERBB3 IL1R1 CXCL12 1060P11.3 AMDHD2 ANXA3 NEFL DEGS1 SELENOP AQP3 COLEC12 SRPX FHL2 PXDN HBP1 KLF4
AQP1 ADH1B CD36 TSPAN8 RBM47 MFAP5 BEX3 BASP1 MYH11 HNMT ARMCX1 YPEL5 ZBTB18 FBP1 CCL2 NCK2 SORBS3 HMGB2 AOX1 CTSG SNN DKK3 GPNMB CCNG2 CELF2
RNASE1 PBX3 VIM DDB2 TMT1A CFD SEL1L3 MEIS1 ALCAM TFAP2B KCTD12 CYP4B1 CDK14 RPS4Y1 TBC1D9 FABP4 APOD CCDC28A GSPT2 FBN1

Decreased expression (45):
- MAGEA12 (MAGE family member A12)
- LPAR6 (lysophosphatidic acid receptor 6)
- SLC7A5 (solute carrier family 7 member 5)
- BTG3 (BTG anti-proliferation factor 3)
- FKBP10 (FKBP prolyl isomerase 10)
- CCDC86 (coiled-coil domain containing 86)
- NQO1 (NAD(P)H quinone dehydrogenase 1)
- PLOD2 (procollagen-lysine,2-oxoglutarate 5-dioxygenase 2)
- GZMB (granzyme B)
- SERPINA1 (serpin family A member 1)
- COL5A2 (collagen type V alpha 2 chain)
- CCND2 (cyclin D2)
- NLRP2 (NLR family pyrin domain containing 2)
- UBE2S (ubiquitin conjugating enzyme E2 S)
- MMP12 (matrix metallopeptidase 12)
- CKB (creatine kinase B)
- GRIA2 (glutamate ionotropic receptor AMPA type subunit 2)
- MAGEA6 (MAGE family member A6)
- XIST (X inactive specific transcript)
- MAGEA3 (MAGE family member A3)
- LMO4 (LIM domain only 4)
- LGALS1 (galectin 1)
- LOC100505650
- PITX1 (paired like homeodomain 1)
- SLC16A3 (solute carrier family 16 member 3)
- GPI (glucose-6-phosphate isomerase)
- PSAT1 (phosphoserine aminotransferase 1)
- GTF2A2 (general transcription factor IIA subunit 2)
- JMJD6 (jumonji domain containing 6, arginine demethylase and lysine hydroxylase)
- MSX1 (msh homeobox 1)
- EREG (epiregulin)
- FGFR2 (fibroblast growth factor receptor 2)
- PCDH9 (protocadherin 9)
- LDHB (lactate dehydrogenase B)
- CHORDC1 (cysteine and histidine rich domain containing 1)
- S100P (S100 calcium binding protein P)
- NTS (neurotensin)
- CEACAM5 (CEA cell adhesion molecule 5)
- PLK1 (polo like kinase 1)
- EIF5A (eukaryotic translation initiation factor 5A)
- POU4F1 (POU class 4 homeobox 1)
- RAB5C (RAB5C, member RAS oncogene family)
- ID4 (inhibitor of DNA binding 4)
- TARS1 (threonyl-tRNA synthetase 1)
- KRT4 (keratin 4)
